BRD-K91370081_-666_MCF7_24.0_h_10.0_um
Homo sapiens, Harmonizome dataset LINCS L1000 CMAP Signatures of Differentially Expressed Genes for Small Molecules

Set type: small molecule perturbation
Association: gene-small molecule associations by differential expression of gene following small molecule perturbation
Measurement: gene expression by L1000 assay

Increased expression (166):
PPP1R15A, NFKBIE, PLOD2, SRC, NFKBIB, GCH1, ENO3, ATF3, TNFAIP2, RELB, RASGRP1, EFNA1, RIOK3, INSM1, WSB1, PTBP2, H2AC6, RAB9A, NR1D2, PHF20L1, NFKB2, ZNF160, TSC22D2, H2BC5, LIMA1,
FOS, KLF5, GADD45A, KDM6A, TOX3, CHD9, CYP1A1, NFKB1, ZNF91, CSRNP2, IL32, KDM5B, ZMYM5, IFI27, KDM3A, ZBTB10, SDC4, GADD45B, VEGFA, H1-2, STK38L, CLK4, ADM, BTG2, JMJD6,
CD83, RSRC2, RGS16, PHLDA1, CXCL10, ZFP36, GATA6, CCN1, TIPARP, CA2, PHACTR2, DLC1, NR4A1, PMAIP1, MAFF, CEP350, TNFAIP3, ABAT, TUFT1, WEE1, ZBTB43, IGFBP3, GBP1, FNDC3B, PDLIM5,
TUBB2B, SRSF7, HES1, CLTB, PEG3, CENPE, HMOX1, SPAG9, IKBKE, CYLD, NFKBIA, MED13, JUNB, DDX60, TNFRSF12A, SAT1, BCL3, ELF1, CADM1, EGR1, COMP, NEU1, NR4A3, KLF10, MBNL2,
WDR47, SOX4, YTHDC1, CCL20, VCAM1, XIST, MYO6, AREG, SCG2, QKI, ANXA3, H4C8, BAZ2B, TOMM34, IFRD1, MIR22HG, ICAM1, CXCL9, SNAPC1, GEM, MGLL, H2BC4, TNIK, TRA2A, MAP3K14,
FILIP1L, ZC3H11A, NUP58, LAMP3, 1060P11.3, MAB21L2, SIRT1, REL, KIDINS220, SOX9, PPM1D, TNFAIP6, TGFB2, CCL2, PSPC1, CDK17, FZD5, PDE8A, ARID4B, ATP2B1, LRRFIP1, RGCC, PTX3, STAP2, DDIT3,
BIRC3, EGR2, G0S2, H2BC8, SOD2, ATP1B1, PSME4, PER2, USP47, NEDD9, IFIH1, JUN, IER5, ZC3H12A, TICAM1, PLA2G4C

Decreased expression (132):
ABCB6, ABHD10, ADI1, AHCY, AHNAK, AKR1C1, AKR1C2, AKR1C3, ALDH5A1, ANXA1, B3GNT1, BAG3, BDH1, CA12, CBR1, CBS, CKLF, CREG1, CRYZ, CSTA, CYBC1, DCPS, DNPH1, DPYSL2, DSP,
DUT, ECI2, EIF4EBP1, ENDOD1, ESR1, EVL, FAH, FASN, FDFT1, FEN1, G6PD, GCLM, GINS1, GINS2, GNB5, GPD1L, HOXB6, HSPA8, HSPD1, ICMT, IDH1, IGFBP2, IMPA2, INSIG1, KAZN,
KRT18, KRT19, LIG1, LIPA, LRP8, LYPLA1, MCM5, MCM6, MDK, MLEC, MLPH, MOCS2, MPZL1, MREG, MRPL16, MTHFD1, MYCBP, NAGA, NIPSNAP1, NIT2, NME4, NPEPL1, NQO1, NQO2, PACSIN3,
PAFAH1B3, PCLAF, PIK3C2B, PRSS23, PTDSS1, PTPN18, RAB26, RBBP4, REXO2, RFC4, RNASET2, RPL27A, RPS11, RRM2, RRS1, SAMM50, SCARB1, SCCPDH, SCD, SCGB1D2, SCGB2A1, SEMA3F, SFN, SH3BGRL, SIGMAR1,
SLC25A15, SLC39A6, SMARCD2, SNRNP25, SORD, SPDEF, SPR, TBC1D16, TBC1D9, TIMELESS, TKT, TLE1, TMEM109, TMEM14A, TMEM230, TMPO, TNNT1, TPGS2, TRIP13, TSEN2, TSEN34, TSPAN13, TSPAN6, TUBB, TWF2,
TXLNA, TYMS, UNG, URI1, VDAC3, WFS1, XBP1
